CPC014 MCF7 24H-p8624-10.0
Homo sapiens, Enrichr library LINCS L1000 Chem Pert

Set type: genes differentially expressed after treatment with a drug or compound
Resource: https://clue.io/

Up-regulated or higher (153):
ANK2, WWC2, HACL2, NEU2, ITGBL1, HSPG2, IDH3A, OGT, SYNRG, ALG12, HBB, ITGB4, DICER1, NUDT18, KCNA3, P2RY14, DTX2, HTR3A, ERBIN, PKP3, PRKG1, PATJ, LMF2, PBX1, IGFALS,
TALDO1, APOBEC3A, IFT122, NOX4, APBA1, ABCF2, PDGFRA, NOTCH2, TCF12, MEIS3P1, PPIA, PTN, APOBEC3B, DKFZP434A062, HAX1, PLPBP, ARHGAP22, ERG, ID3, CYP2E1, PPP6R1, AHCYL2, LIMCH1, DTNA, CCL17,
NTRK2, IDH3B, ARIH1, APOA1, COCH, KAT8, PLCE1, MPP3, PRDM5, ARHGAP19, MAP2K2, ITGA2B, IMPG1, BAHCC1, IER3, HUS1, KCNJ3, PPP2R5D, NPAS2, EPS8L2, ASAP2, LHFPL6, IBTK, P2RY2, KNL1,
MAB21L1, CAST, COX7C, MAPRE3, NCR3, ITPR1, POU3F2, IGF2R, ADAM17, HUNK, LOC145678, SDC1, LTBP3, ITCH, LDLRAP1, LOX, ULK2, AGER, PPAN, TEAD3, NOS2, PTMA, NPHP4, CLU, PRPF18,
MTMR7, ID4, LOC100508797, COPZ1, NCK1, KIRREL1, HAVCR1, RAB3GAP2, LIG3, ZNF492, WFDC8, IFNW1, HTR5A, PMEPA1, CYP1A2, ITGA4, MAP4K5, NRP1, HNRNPA3, PPFIBP2, RBCK1, MIA2, IDH3G, PGGT1B, KCNJ1,
TBC1D1, MTCL1, PNOC, NBR1, NUP42, LHCGR, GZMK, KCTD7, ENSA, IER3IP1, ZNF512B, OPRPN, KCND3, TBXA2R, JUN, COMMD8, COPE, RADX, KLHL20, CEP68, ACAA2, TDRD3, DMWD, IFNA14, PRDM9,
ENDOU, TGFB2, TANC2

Down-regulated or lower (148):
ABHD2, ACTG1, ADGRG3, AGK, ALDOC, AMPD3, AMZ2, ANKRD36BP2, ANKRD55, ANXA5, APOB, ARAP2, ARG2, ARHGAP25, ARHGAP28, ARID5B, ARIH2, ARRB2, ASAH1, ASB1, ASGR2, ASIC2, ASIC3, ASMT, ASPN,
ATP2A3, ATP2C1, ATP6V1D, ATXN7L1, B3GALT1, B3GNT1, BABAM2, BASP1, BCAT1, BECN1, BLK, BTC, BTG3, C2CD2, CA12, CALM1, CAPNS1, CAPRIN1, CARMIL1, CASKIN2, CASP2, CASP3, CAT, CCDC33, CCHCR1,
CCL5, CD33, CD3G, CD4, CD81, CD84, CD86, CENPN, CEP83, CFLAR, CGGBP1, CHD3, CHI3L1, CHMP6, CLCN7, CMKLR1, CNOT4, CNTLN, COPB2, CYP20A1, DAXX, DDX19A, DEGS1, DIAPH1, DNAH17,
DNAJA3, DNAJC4, DSP, EDNRB, EEF1D, EHMT1, ELAVL1, ELF5, ELK4, EML3, ERAP1, ESRRA, ESS2, EXOSC5, FAM13A, FBRS, FBXO11, FBXW7, FDFT1, FEZ2, FGFR1, FGFR2, FTCD, GFER, GGTLC2,
GNPDA1, GPD2, GPR161, GPR65, GPX7, GRB10, GRIN2C, GZMH, HADHB, HAND2, HCG4, HEBP1, HEG1, HIKESHI, HLTF, HMG20B, HNRNPDL, HROB, HTR3B, IFNA2, INPP1, JADE2, JMJD6, KAT6A, KLHL21,
MAP2K5, MNAT1, MYL9, NNT, NUSAP1, OXA1L, PHGDH, PRB1, RAB3GAP1, RAC2, RAP1GAP, SGCB, SKIC2, SLC25A14, STAT5B, TFDP1, TMCO1, TMEM97, TRAPPC6A, USP14, ZC2HC1C, ZNF586, ZSCAN12
